Gene set: CPC006 HCC15 6H-ku 0060648 trihydrochloride-10.0
Species: Homo sapiens
Database: Enrichr library LINCS L1000 Chem Pert
Set type: genes differentially expressed after treatment with a drug or compound
Resource: https://clue.io/

Up-regulated or higher (90):
AAK1, ABI2, ACTB, AFF1, AP1S1, APIP, APOE, ASAP2, ATP1B1, BAP1, BMP15, BTN2A2, C2CD2L, C5, CACNB2, CAPN10, CCKBR, CCND2, CCT8, CLASP2, CLEC4A, CLIP1, COPS7B, COPS8, CRISP1,
DERA, DLGAP4, DPT, EI24, ELP4, ESR1, FBXO9, FERMT2, FRS2, FSD1, GABBR2, GAPDH, GOLGA2, GRK6, GSTM1, GTF2H3, H2BC5, IFT122, IPPK, ITPR1, JMJD7, KAZN, KCNMA1, KCNQ2, KIF22,
KLHL9, LETM1, MAP2K2, MARS1, MEAK7, MPC2, MSX1, MTMR7, NCR3, NOLC1, NOTCH1, NPHS1, NPHS2, NPRL3, NR0B1, NR0B2, PAGR1, PATJ, PDGFRA, PGAM1, PIGF, POU5F1P4, PPFIBP1, PPP1R7, PTMA,
PTN, RAD50, SEC63, SHTN1, SLC27A3, SORBS3, SOS2, SYNRG, TAF1A, TGM2, TLCD3A, ZNF33B, ZWILCH, ZXDB, ZXDC

Down-regulated or lower (65):
- ACHE (acetylcholinesterase (Yt blood group))
- ACTR5 (actin related protein 5)
- ADAMTS2 (ADAM metallopeptidase with thrombospondin type 1 motif 2)
- ADCY2 (adenylate cyclase 2)
- ATP13A3 (ATPase 13A3)
- ATP2A3 (ATPase sarcoplasmic/endoplasmic reticulum Ca2+ transporting 3)
- ATP2B1 (ATPase plasma membrane Ca2+ transporting 1)
- ATXN7L1 (ataxin 7 like 1)
- AURKA (aurora kinase A)
- B3GALT1 (beta-1,3-galactosyltransferase 1)
- BAHCC1 (BAH domain and coiled-coil containing 1)
- BAMBI (BMP and activin membrane bound inhibitor)
- BCL6 (BCL6 transcription repressor)
- BCR (BCR activator of RhoGEF and GTPase)
- BGN (biglycan)
- C2 (complement C2)
- CCNF (cyclin F)
- CD86 (CD86 molecule)
- CIB2 (calcium and integrin binding family member 2)
- CLINT1 (clathrin interactor 1)
- CLN5 (CLN5 lysosomal BMP synthase)
- CNDP2 (carnosine dipeptidase 2)
- CORIN (corin, serine peptidase)
- CSGALNACT2 (chondroitin sulfate N-acetylgalactosaminyltransferase 2)
- CSPG5 (chondroitin sulfate proteoglycan 5)
- CYP1A1 (cytochrome P450 family 1 subfamily A member 1)
- DDX18 (DEAD-box helicase 18)
- DDX3X (DEAD-box helicase 3 X-linked)
- DEDD (death effector domain containing)
- DNAH17 (dynein axonemal heavy chain 17)
- DUSP1 (dual specificity phosphatase 1)
- EED (embryonic ectoderm development)
- EIF5A (eukaryotic translation initiation factor 5A)
- EPB41L2 (erythrocyte membrane protein band 4.1 like 2)
- FAT1 (FAT atypical cadherin 1)
- FGA (fibrinogen alpha chain)
- GATA3 (GATA binding protein 3)
- GCAT (glycine C-acetyltransferase)
- GIP (gastric inhibitory polypeptide)
- GIT2 (GIT ArfGAP 2)
- GPAA1 (glycosylphosphatidylinositol anchor attachment 1)
- HAMP (hepcidin antimicrobial peptide)
- HCN2 (hyperpolarization activated cyclic nucleotide gated potassium and sodium channel 2)
- HEATR1 (HEAT repeat containing 1)
- HSPH1 (heat shock protein family H (Hsp110) member 1)
- IFNA2 (interferon alpha 2)
- IPO13 (importin 13)
- JMJD6 (jumonji domain containing 6, arginine demethylase and lysine hydroxylase)
- KDSR (3-ketodihydrosphingosine reductase)
- KLHL21 (kelch like family member 21)
- MAPKAPK2 (MAPK activated protein kinase 2)
- MELK (maternal embryonic leucine zipper kinase)
- NSD2 (nuclear receptor binding SET domain protein 2)
- PAPPA2 (pappalysin 2)
- PCM1 (pericentriolar material 1)
- PFKL (phosphofructokinase, liver type)
- PLCB3 (phospholipase C beta 3)
- PRR15L (proline rich 15 like)
- RUVBL1 (RuvB like AAA ATPase 1)
- SGF29 (SAGA complex associated factor 29)
- STK25 (serine/threonine kinase 25)
- TFDP1 (transcription factor Dp-1)
- UBE2J1 (ubiquitin conjugating enzyme E2 J1)
- ZMYM2 (zinc finger MYM-type containing 2)
- ZNF318 (zinc finger protein 318)
